Organism: Homo sapiens
Source: Harmonizome dataset Tahoe Therapeutics Tahoe 100M Perturbation Atlas
Set type: drug perturbation
Association: gene-drug perturbation associations by differential expression of gene following drug perturbation
Measurement: gene expression by RNA-seq

Increased expression (100):
- MGAT5 (alpha-1,6-mannosylglycoprotein 6-beta-N-acetylglucosaminyltransferase)
- BTBD9 (BTB domain containing 9)
- P4HA1 (prolyl 4-hydroxylase subunit alpha 1)
- UBR2 (ubiquitin protein ligase E3 component n-recognin 2)
- PAN3 (poly(A) specific ribonuclease subunit PAN3)
- MCTP2 (multiple C2 and transmembrane domain containing 2)
- PRKCA (protein kinase C alpha)
- GBE1 (1,4-alpha-glucan branching enzyme 1)
- AHI1 (Abelson helper integration site 1)
- SNTB1 (syntrophin beta 1)
- ATXN1 (ataxin 1)
- RAB1A (RAB1A, member RAS oncogene family)
- RUNX1 (RUNX family transcription factor 1)
- METTL15 (methyltransferase 15, mitochondrial 12S rRNA N4-cytidine)
- ARHGAP5 (Rho GTPase activating protein 5)
- ERRFI1 (ERBB receptor feedback inhibitor 1)
- GMDS (GDP-mannose 4,6-dehydratase)
- B4GALT5 (beta-1,4-galactosyltransferase 5)
- SEC24D (SEC24 homolog D, COPII component)
- TRIM2 (tripartite motif containing 2)
- SREBF2 (sterol regulatory element binding transcription factor 2)
- GSK3B (glycogen synthase kinase 3 beta)
- HIVEP3 (HIVEP zinc finger 3)
- DDX17 (DEAD-box helicase 17)
- RNF149 (ring finger protein 149)
- ARFGEF2 (ARF guanine nucleotide exchange factor 2)
- SLC12A2 (solute carrier family 12 member 2)
- KMT2C (lysine methyltransferase 2C)
- ESYT2 (extended synaptotagmin 2)
- FNIP1 (folliculin interacting protein 1)
- NDRG1 (N-myc downstream regulated 1)
- H1-0 (H1.0 linker histone)
- TMEM263 (transmembrane protein 263)
- GCLC (glutamate-cysteine ligase catalytic subunit)
- PPP2R2A (protein phosphatase 2 regulatory subunit Balpha)
- KIF16B (kinesin family member 16B)
- STK24 (serine/threonine kinase 24)
- AP3B1 (adaptor related protein complex 3 subunit beta 1)
- ANKRD11 (ankyrin repeat domain 11)
- NPTN (neuroplastin)
- LRBA (LPS responsive beige-like anchor protein)
- SKIC3 (SKI3 subunit of superkiller complex)
- GPBP1 (GC-rich promoter binding protein 1)
- FANCI (FA complementation group I)
- TM9SF3 (transmembrane 9 superfamily member 3)
- PDK3 (pyruvate dehydrogenase kinase 3)
- HIF1A (hypoxia inducible factor 1 subunit alpha)
- DLG1 (discs large MAGUK scaffold protein 1)
- LRCH1 (leucine rich repeats and calponin homology domain containing 1)
- ANKIB1 (ankyrin repeat and IBR domain containing 1)
- ARHGAP32 (Rho GTPase activating protein 32)
- TASP1 (taspase 1)
- HELZ (helicase with zinc finger)
- PRELID2 (PRELI domain containing 2)
- ACSL3 (acyl-CoA synthetase long chain family member 3)
- PATJ (PATJ crumbs cell polarity complex component)
- ZNRF3 (zinc and ring finger 3)
- KDM6A (lysine demethylase 6A)
- ARRDC3 (arrestin domain containing 3)
- ERC2 (ELKS/RAB6-interacting/CAST family member 2)
- RBM26 (RNA binding motif protein 26)
- SOS1 (SOS Ras/Rac guanine nucleotide exchange factor 1)
- MKLN1 (muskelin 1)
- VPS53 (VPS53 subunit of GARP complex)
- AGAP1 (ArfGAP with GTPase domain, ankyrin repeat and PH domain 1)
- CDK19 (cyclin dependent kinase 19)
- SPATS2L (spermatogenesis associated serine rich 2 like)
- CDK6 (cyclin dependent kinase 6)
- RNF145 (ring finger protein 145)
- FUT8 (fucosyltransferase 8)
- FDPS (farnesyl diphosphate synthase)
- TENT5A (terminal nucleotidyltransferase 5A)
- RALGPS2 (Ral GEF with PH domain and SH3 binding motif 2)
- TRPC4AP (transient receptor potential cation channel subfamily C member 4 associated protein)
- BNIP3L (BCL2 interacting protein 3 like)
- PFKP (phosphofructokinase, platelet)
- PCSK6 (proprotein convertase subtilisin/kexin type 6)
- SRP54 (signal recognition particle 54)
- NRIP1 (nuclear receptor interacting protein 1)
- CDC42SE2 (CDC42 small effector 2)
- NIPSNAP2 (nipsnap homolog 2)
- JMJD1C (jumonji domain containing 1C)
- KAZN (kazrin, periplakin interacting protein)
- MED13L (mediator complex subunit 13L)
- NCKAP1 (NCK associated protein 1)
- PIK3C2A (phosphatidylinositol-4-phosphate 3-kinase catalytic subunit type 2 alpha)
- SNAPC3 (small nuclear RNA activating complex polypeptide 3)
- ZNF644 (zinc finger protein 644)
- OGA (O-GlcNAcase)
- SBF2 (SET binding factor 2)
- TUBGCP3 (tubulin gamma complex component 3)
- RAPGEF1 (Rap guanine nucleotide exchange factor 1)
- A1CF (APOBEC1 complementation factor)
- PICALM (phosphatidylinositol binding clathrin assembly protein)
- BABAM2 (BRISC and BRCA1 A complex member 2)
- MSMO1 (methylsterol monooxygenase 1)
- STARD4 (StAR related lipid transfer domain containing 4)
- RAB20 (RAB20, member RAS oncogene family)
- NFXL1 (nuclear transcription factor, X-box binding like 1)
- PNISR (PNN interacting serine and arginine rich protein)

Decreased expression (100):
- LMO7 (LIM domain 7)
- PERP (p53 apoptosis effector related to PMP22)
- LCN2 (lipocalin 2)
- INTS6 (integrator complex subunit 6)
- PABPC1 (poly(A) binding protein cytoplasmic 1)
- EGR1 (early growth response 1)
- TPT1 (tumor protein, translationally-controlled 1)
- EPSTI1 (epithelial stromal interaction 1)
- GAPDH (glyceraldehyde-3-phosphate dehydrogenase)
- HLA-B (major histocompatibility complex, class I, B)
- MAP7 (microtubule associated protein 7)
- NCKAP5 (NCK associated protein 5)
- EZR (ezrin)
- TRIO (trio Rho guanine nucleotide exchange factor)
- RNF213 (ring finger protein 213)
- SYNE2 (spectrin repeat containing nuclear envelope protein 2)
- SQSTM1 (sequestosome 1)
- ANXA2 (annexin A2)
- EXT1 (exostosin glycosyltransferase 1)
- IRF1 (interferon regulatory factor 1)
- TSC22D1 (TSC22 domain family member 1)
- PKM (pyruvate kinase M1/2)
- UBC (ubiquitin C)
- LOC112694756 (uncharaterized LOC112694756)
- FOS (Fos proto-oncogene, AP-1 transcription factor subunit)
- PARP14 (poly(ADP-ribose) polymerase family member 14)
- HLA-C (major histocompatibility complex, class I, C)
- XAF1 (XIAP associated factor 1)
- IRS2 (insulin receptor substrate 2)
- ACTN4 (actinin alpha 4)
- C6orf132 (chromosome 6 open reading frame 132)
- DNAJC15 (DnaJ heat shock protein family (Hsp40) member C15)
- SP100 (SP100 nuclear body protein)
- LYZ (lysozyme)
- RAB7A (RAB7A, member RAS oncogene family)
- RIGI (RNA sensor RIG-I)
- DDX60 (DExD/H-box helicase 60)
- ERN1 (endoplasmic reticulum to nucleus signaling 1)
- FTH1 (ferritin heavy chain 1)
- VCL (vinculin)
- TXNIP (thioredoxin interacting protein)
- RPLP1 (ribosomal protein lateral stalk subunit P1)
- TNFRSF10B (TNF receptor superfamily member 10b)
- SPTBN1 (spectrin beta, non-erythrocytic 1)
- SETX (senataxin)
- KRT19 (keratin 19)
- IFIT3 (interferon induced protein with tetratricopeptide repeats 3)
- CTSB (cathepsin B)
- STAT3 (signal transducer and activator of transcription 3)
- ACTG1 (actin gamma 1)
- PLSCR1 (phospholipid scramblase 1)
- ARIH1 (ariadne RBR E3 ubiquitin protein ligase 1)
- EIF2AK2 (eukaryotic translation initiation factor 2 alpha kinase 2)
- MAML2 (mastermind like transcriptional coactivator 2)
- HLA-E (major histocompatibility complex, class I, E)
- TMC5 (transmembrane channel like 5)
- TSHZ2 (teashirt zinc finger homeobox 2)
- NUFIP2 (nuclear FMR1 interacting protein 2)
- BLZF1 (basic leucine zipper nuclear factor 1)
- NT5C3A (5'-nucleotidase, cytosolic IIIA)
- PARP9 (poly(ADP-ribose) polymerase family member 9)
- RPL35A (ribosomal protein L35a)
- RPLP0 (ribosomal protein lateral stalk subunit P0)
- VDAC1 (voltage dependent anion channel 1)
- MX1 (MX dynamin like GTPase 1)
- STAT1 (signal transducer and activator of transcription 1)
- HM13 (histocompatibility minor 13)
- SDCBP (syndecan binding protein)
- S100A6 (S100 calcium binding protein A6)
- ITGA6 (integrin subunit alpha 6)
- ZNF609 (zinc finger protein 609)
- MCL1 (MCL1 apoptosis regulator, BCL2 family member)
- HMGCS1 (3-hydroxy-3-methylglutaryl-CoA synthase 1)
- POU2F2 (POU class 2 homeobox 2)
- BAIAP2L1 (BAR/IMD domain containing adaptor protein 2 like 1)
- EPCAM (epithelial cell adhesion molecule)
- MYO1E (myosin IE)
- SOD2 (superoxide dismutase 2)
- HBP1 (HMG-box transcription factor 1)
- CYP3A5 (cytochrome P450 family 3 subfamily A member 5)
- EEF2 (eukaryotic translation elongation factor 2)
- RSAD2 (radical S-adenosyl methionine domain containing 2)
- SDC4 (syndecan 4)
- HSPA9 (heat shock protein family A (Hsp70) member 9)
- PLSCR2 (phospholipid scramblase 2)
- PHF3 (PHD finger protein 3)
- RBM47 (RNA binding motif protein 47)
- STS (steroid sulfatase)
- SLC38A2 (solute carrier family 38 member 2)
- NFAT5 (nuclear factor of activated T cells 5)
- FAT1 (FAT atypical cadherin 1)
- KRT8 (keratin 8)
- MX2 (MX dynamin like GTPase 2)
- AKAP13 (A-kinase anchoring protein 13)
- ZC3HAV1 (zinc finger CCCH-type containing, antiviral 1)
- NT5C2 (5'-nucleotidase, cytosolic II)
- KLF5 (KLF transcription factor 5)
- RPL23 (ribosomal protein L23)
- TMSB4X (thymosin beta 4 X-linked)
- RPL7L1 (ribosomal protein L7 like 1)

Set: Verapamil_COLO 205
Verapamil perturbation in COLO 205 cell line (Tahoe Therapeutics)
